Set: Tirabrutinib (hydrochloride)_NCI-H2347
Species: Homo sapiens
Database: Harmonizome dataset Tahoe Therapeutics Tahoe 100M Perturbation Atlas
Description: Tirabrutinib (hydrochloride) perturbation in NCI-H2347 cell line (Tahoe Therapeutics)
Set type: drug perturbation
Association: gene-drug perturbation associations by differential expression of gene following drug perturbation
Measurement: gene expression by RNA-seq

Increased expression (100):
- TSC22D2 (TSC22 domain family member 2)
- HSP90AB1 (heat shock protein 90 alpha family class B member 1)
- PABPC1 (poly(A) binding protein cytoplasmic 1)
- NDRG1 (N-myc downstream regulated 1)
- POTEF (POTE ankyrin domain family member F)
- FTH1 (ferritin heavy chain 1)
- MYO6 (myosin VI)
- IGFBP3 (insulin like growth factor binding protein 3)
- VEGFA (vascular endothelial growth factor A)
- PTMA (prothymosin alpha)
- RBPJ (recombination signal binding protein for immunoglobulin kappa J region)
- GRB10 (growth factor receptor bound protein 10)
- RNF145 (ring finger protein 145)
- FTL (ferritin light chain)
- P4HA1 (prolyl 4-hydroxylase subunit alpha 1)
- COPA (coat protein complex I subunit alpha)
- FAM13A (family with sequence similarity 13 member A)
- APLP2 (amyloid beta precursor like protein 2)
- MYH9 (myosin heavy chain 9)
- KMT2E (lysine methyltransferase 2E (inactive))
- ADAM9 (ADAM metallopeptidase domain 9)
- KDM5B (lysine demethylase 5B)
- GPRC5A (G protein-coupled receptor class C group 5 member A)
- SEMA3B (semaphorin 3B)
- FNDC3B (fibronectin type III domain containing 3B)
- ERO1A (endoplasmic reticulum oxidoreductase 1 alpha)
- SEC23A (SEC23 homolog A, COPII component)
- ITCH (itchy E3 ubiquitin protein ligase)
- EEF2 (eukaryotic translation elongation factor 2)
- ENO2 (enolase 2)
- CCNL1 (cyclin L1)
- NPEPPS (aminopeptidase puromycin sensitive)
- DYRK1A (dual specificity tyrosine phosphorylation regulated kinase 1A)
- PLEC (plectin)
- MSN (moesin)
- MXD1 (MAX dimerization protein 1)
- WASF2 (WASP family member 2)
- SETD5 (SET domain containing 5)
- GPBP1 (GC-rich promoter binding protein 1)
- UBA6 (ubiquitin like modifier activating enzyme 6)
- CALR (calreticulin)
- EZR (ezrin)
- TMF1 (TATA element modulatory factor 1)
- P4HB (prolyl 4-hydroxylase subunit beta)
- LDHA (lactate dehydrogenase A)
- BNIP3L (BCL2 interacting protein 3 like)
- PLOD2 (procollagen-lysine,2-oxoglutarate 5-dioxygenase 2)
- SLC2A1 (solute carrier family 2 member 1)
- SLC2A3 (solute carrier family 2 member 3)
- KRT18 (keratin 18)
- PCBP2 (poly(rC) binding protein 2)
- ATP1B1 (ATPase Na+/K+ transporting subunit beta 1)
- RCOR1 (REST corepressor 1)
- KMT2C (lysine methyltransferase 2C)
- ACBD3 (acyl-CoA binding domain containing 3)
- PGK1 (phosphoglycerate kinase 1)
- PKM (pyruvate kinase M1/2)
- WAC (WW domain containing adaptor with coiled-coil)
- MAP4K5 (mitogen-activated protein kinase kinase kinase kinase 5)
- UBE2H (ubiquitin conjugating enzyme E2 H)
- SPAG9 (sperm associated antigen 9)
- GNPDA1 (glucosamine-6-phosphate deaminase 1)
- UBE2E1 (ubiquitin conjugating enzyme E2 E1)
- HNRNPA1 (heterogeneous nuclear ribonucleoprotein A1)
- STRN3 (striatin 3)
- RIOK3 (RIO kinase 3)
- ZFP36L1 (ZFP36 like 1 zinc finger CCCH-type)
- AKAP13 (A-kinase anchoring protein 13)
- HNRNPDL (heterogeneous nuclear ribonucleoprotein D like)
- ARID4B (AT-rich interaction domain 4B)
- FXR1 (FMR1 autosomal homolog 1)
- UBC (ubiquitin C)
- FHIP1A (FHF complex subunit HOOK interacting protein 1A)
- HLA-B (major histocompatibility complex, class I, B)
- SLMAP (sarcolemma associated protein)
- RHOA (ras homolog family member A)
- RAB1A (RAB1A, member RAS oncogene family)
- UBR5 (ubiquitin protein ligase E3 component n-recognin 5)
- HELZ (helicase with zinc finger)
- HNRNPU (heterogeneous nuclear ribonucleoprotein U)
- HSP90B1 (heat shock protein 90 beta family member 1)
- TPM3 (tropomyosin 3)
- HNRNPC (heterogeneous nuclear ribonucleoprotein C)
- HLA-A (major histocompatibility complex, class I, A)
- FLNB (filamin B)
- MBOAT2 (membrane bound glycerophospholipid O-acyltransferase 2)
- TFG (trafficking from ER to golgi regulator)
- FOSL1 (FOS like 1, AP-1 transcription factor subunit)
- TRA2A (transformer 2 alpha homolog)
- RBM25 (RNA binding motif protein 25)
- GOLGA4 (golgin A4)
- PUM1 (pumilio RNA binding family member 1)
- MARCHF6 (membrane associated ring-CH-type finger 6)
- LIMCH1 (LIM and calponin homology domains 1)
- YTHDC1 (YTH N6-methyladenosine RNA binding protein C1)
- DSTN (destrin, actin depolymerizing factor)
- PDLIM5 (PDZ and LIM domain 5)
- PRRC2C (proline rich coiled-coil 2C)
- NUP58 (nucleoporin 58)
- TOP1 (DNA topoisomerase I)

Decreased expression (100):
HSPA5, ITGA2, DCBLD2, LAMC2, TPT1, EFNA5, RPL35A, GAPDH, RPL34, NAV2, FN1, RPLP1, EXT1, RPL30, ACTG1, HIF1A, RPL23, RPLP0, RNF19A, SAMD4A, RPS24, RPL9, RPS8, TXNRD1, ZBTB20,
AHNAK, RPL4, OSMR, ATXN1, NAMPT, FHIT, RPL37, SDC4, RACK1, KIAA1217, SYT1, VCL, STEAP4, PALLD, PARP14, CD55, RPS21, NAP1L1, MDM2, ETV6, MAL2, RPL38, RPS19, EGFR, PLSCR1,
PEG10, DDX5, RAD21, SMAD3, RAD51B, NCOA7, SMYD3, RPL12, FBXO34, KRT7, ZC3HAV1, RUNX1, RPS23, RPS20, RPL6, RPS27A, RPL27, FER, CAB39, VGLL3, RPL26, EEF1D, IFI16, RPL14, TUBB,
PELI1, STAT1, MGST1, ASAP1, CAPN2, NPC2, FBXL17, IFIT3, SQSTM1, CCSER1, MYL12A, KLHL5, RIGI, RHOBTB3, SIPA1L1, HMGB1, IMMP2L, KLF12, MAP4, MAP1B, ARF1, LPP, TBCA, NT5E, MYL12B
